Set: cyclophosphamide mus musculus gpl13209 gds4004 chdir
Species: Mus musculus
Database: Enrichr library Drug Perturbations from GEO 2014
Study: GDS4004
Set type: genes differentially expressed after treatment with a drug or compound
Resource: http://www.ncbi.nlm.nih.gov/geo/

Up-regulated or higher (123):
- 001P01_ZINC FINGER PROTEIN 26
- 005B08_IMMUNORESPONSIVE GENE 1
- 016I13
- 027I22
- 029O14
- 031C18
- 031F14
- 035B03_UBIQUITIN C
- Actg1 (actin, gamma, cytoplasmic 1)
- Adgrg1 (adhesion G protein-coupled receptor G1)
- Aldoa (aldolase A, fructose-bisphosphate)
- Armc12 (armadillo repeat containing 12)
- Atp11b (ATPase, class VI, type 11B)
- Bcs1l (BCS1 homolog, ubiquinol-cytochrome c reductase complex chaperone)
- Btnl10 (butyrophilin-like 10)
- Cd164 (CD164 antigen)
- Cd84 (CD84 antigen)
- Cdca7 (cell division cycle associated 7)
- Cenpu (centromere protein U)
- Chrna7 (cholinergic receptor, nicotinic, alpha polypeptide 7)
- Clcn3 (chloride channel, voltage-sensitive 3)
- Clu (clusterin)
- Cox5a (cytochrome c oxidase subunit 5A)
- Csn3 (casein kappa)
- Ctla4 (cytotoxic T-lymphocyte-associated protein 4)
- Cxcl2 (C-X-C motif chemokine ligand 2)
- D16Ertd472e (DNA segment, Chr 16, ERATO Doi 472, expressed)
- Derl1 (Der1-like domain family, member 1)
- Dhrs3 (dehydrogenase/reductase 3)
- Dut (deoxyuridine triphosphatase)
- Efcab6 (EF-hand calcium binding domain 6)
- Eif1 (eukaryotic translation initiation factor 1)
- Elovl7 (ELOVL fatty acid elongase 7)
- Esd (esterase D/formylglutathione hydrolase)
- F2rl2 (coagulation factor II thrombin receptor like 2)
- F2rl3 (F2R like thrombin or trypsin receptor 3)
- Fhl1 (four and a half LIM domains 1)
- Ftl1 (ferritin light polypeptide 1)
- Fyb1 (FYN binding protein 1)
- Gabarapl1 (GABA type A receptor associated protein like 1)
- Gatad1 (GATA zinc finger domain containing 1)
- Gimap3 (GTPase, IMAP family member 3)
- Gramd1a (GRAM domain containing 1A)
- Grap2 (GRB2-related adaptor protein 2)
- Gsto1 (glutathione S-transferase omega 1)
- Gtpbp2 (GTP binding protein 2)
- H1f1 (H1.1 linker histone, cluster member)
- H1f2 (H1.2 linker histone, cluster member)
- H2-T22 (histocompatibility 2, T region locus 22)
- Hacd4 (3-hydroxyacyl-CoA dehydratase 4)
- Hif1a (hypoxia inducible factor 1, alpha subunit)
- Hmgn3 (high mobility group nucleosomal binding domain 3)
- Hoxd11 (homeobox D11)
- Il1b (interleukin 1 beta)
- Ipo11 (importin 11)
- Itga2b (integrin alpha 2b)
- Itgb1 (integrin beta 1 (fibronectin receptor beta))
- Itm2a (integral membrane protein 2A)
- Jph2 (junctophilin 2)
- Lck (lck proto-oncogene, Src family tyrosine kinase)
- Lrg1 (leucine-rich alpha-2-glycoprotein 1)
- Lyar (Ly1 antibody reactive clone)
- Mast2 (microtubule associated serine/threonine kinase 2)
- Med25 (mediator complex subunit 25)
- Meis1 (Meis homeobox 1)
- Mest (mesoderm specific transcript)
- Mfap3l (microfibrillar-associated protein 3-like)
- Mis12 (MIS12 kinetochore complex component)
- Mrpl12 (mitochondrial ribosomal protein L12)
- Myl12b (myosin, light chain 12B, regulatory)
- Nrgn (neurogranin)
- Nudt3 (nudix hydrolase 3)
- P2rx1 (purinergic receptor P2X, ligand-gated ion channel, 1)
- Paip2 (polyadenylate-binding protein-interacting protein 2)
- Pcmt1 (protein-L-isoaspartate (D-aspartate) O-methyltransferase 1)
- Pdcd4 (programmed cell death 4)
- Pf4 (platelet factor 4)
- Pla2g4a (phospholipase A2, group IVA (cytosolic, calcium-dependent))
- Plek (pleckstrin)
- Plvap (plasmalemma vesicle associated protein)
- Pnpla8 (patatin-like phospholipase domain containing 8)
- Ppp1r2 (protein phosphatase 1, regulatory inhibitor subunit 2)
- Prdx6 (peroxiredoxin 6)
- Prl7a1 (prolactin family 7, subfamily a, member 1)
- Prr13 (proline rich 13)
- Prss8 (serine protease 8 (prostasin))
- Rbms2 (RNA binding motif, single stranded interacting protein 2)
- RIKEN:A430106A18
- RIKENA08
- RIKENB07
- RIKENB19
- RIKEND06
- RIKEND10
- RIKENE07
- RIKENE24
- RIKENF03
- RIKENF07
- RIKENF10
- RIKENG12
- RIKENI21
- RIKENN04
- Rnase10 (ribonuclease, RNase A family, 10 (non-active))
- Rnaseh2a (ribonuclease H2, large subunit)
- Ro60 (Ro60, Y RNA binding protein)
- Rpl39 (ribosomal protein L39)
- Rsu1 (Ras suppressor protein 1)
- Slamf1 (signaling lymphocytic activation molecule family member 1)
- Slc24a3 (solute carrier family 24 (sodium/potassium/calcium exchanger), member 3)
- Slfn3 (schlafen 3)
- Snrnp40 (small nuclear ribonucleoprotein 40 (U5))
- St7 (suppression of tumorigenicity 7)
- Stat3 (signal transducer and activator of transcription 3)
- Stx11 (syntaxin 11)
- Tab3 (TGF-beta activated kinase 1/MAP3K7 binding protein 3)
- Tet1 (tet methylcytosine dioxygenase 1)
- Trappc2 (trafficking protein particle complex 2)
- Trem1 (triggering receptor expressed on myeloid cells 1)
- Treml1 (triggering receptor expressed on myeloid cells-like 1)
- Ttll11 (tubulin tyrosine ligase-like family, member 11)
- Txnip (thioredoxin interacting protein)
- Ufsp1 (UFM1-specific peptidase 1)
- Vpreb3 (V-set pre-B cell surrogate light chain 3)
- Zyx (zyxin)

Down-regulated or lower (52):
014E13, 014L03, Adgre1, Adss1, Anxa1, Bub1b, Ccl2, Ccl6, Cd177, Cdk1, Cdkn1a, Cmtm7, Ctsc, Cuedc2, Cyp27a1, Ddit4, Ect2, Ethe1, Fcmr, Gpx1, Gypa, H2-Aa, H3c1, Hmgn2, Klrd1,
Lgals1, Lig1, Mcemp1, Mgst1, Mgst3, Minpp1, Mpeg1, Ms4a6c, Ms4a8a, Psap, Naaa, Nuf2, Id3, Pgam1, Prorsd1, Prtn3, Pycard, Rhd, Rps14, Rrm2, Sec61g, Lat2, Tk1, Tmed3, Tmem70,
Ttc8, Vamp1
